CRCGN015_MCF10A.TP53.M_24H:M11
Homo sapiens, Harmonizome dataset Carcinogenome Chemical Perturbation Carcinogenicity Signatures

methylhydrazine sulfate 33.6 um perturbation at 24 h in MCF10A.TP53.M (Carcinogenome)

Set type: small molecule perturbation
Association: gene-small molecule perturbation associations by differential expression of gene following small molecule perturbation
Measurement: gene expression by L1000 assay

Increased expression (23):
- PEX11A (peroxisomal biogenesis factor 11 alpha)
- KDM5D (lysine demethylase 5D)
- CCP110 (centriolar coiled-coil protein 110)
- EIF1AY (eukaryotic translation initiation factor 1A Y-linked)
- SPAG4 (sperm associated antigen 4)
- LGMN (legumain)
- DDX3Y (DEAD-box helicase 3 Y-linked)
- USP9Y (ubiquitin specific peptidase 9 Y-linked)
- ABL1 (ABL proto-oncogene 1, non-receptor tyrosine kinase)
- PRKCD (protein kinase C delta)
- PKIG (cAMP-dependent protein kinase inhibitor gamma)
- UTY (ubiquitously transcribed tetratricopeptide repeat containing, Y-linked)
- CCNF (cyclin F)
- WIF1 (Wnt inhibitory factor 1)
- ZFY (zinc finger protein Y-linked)
- CCDC85B (coiled-coil domain containing 85B)
- OTUD3 (OTU deubiquitinase 3)
- SLC25A13 (solute carrier family 25 member 13)
- NLGN4Y (neuroligin 4 Y-linked)
- TESK2 (testis associated actin remodelling kinase 2)
- DENND2D (DENN domain containing 2D)
- PCDHGA5 (protocadherin gamma subfamily A, 5)
- CFAP69 (cilia and flagella associated protein 69)

Decreased expression (27):
OXA1L, TEX10, THAP11, ADH5, TRIB3, CLTB, TOR1A, PUDP, KDM5C, PRMT5, CYREN, PSMB5, LOC124905557, THTPA, FAIM, UBA1, ZRSR2, KDM6A, STX5, SMC1A, COPZ2, SORBS3, USP9X, APBB1IP, P2RX4,
DSG3, ANKRD10
